Organism: Homo sapiens
Source: Harmonizome dataset NIBR DRUG-seq U2OS MoA Box Gene Expression Profiles
Set type: drug perturbation
Association: gene-drug perturbation associations by differential expression of gene following drug perturbation
Measurement: gene expression by RNA-seq

Increased expression (17):
RPL32, MYL12B, PPDPF, SF3B6, RPS16, OTOS, PSMB7, MYL2, MTHFD1, MYL12A, MYL6, RBM14-RBM4, CKLF, MRPL52, FBXW5, IL1B, RASGRP1

Decreased expression (63):
DHRS2 NAB2 MT2A PAFAH1B1 ENO2 ZNF32 CFAP20 BTG2 JPT1 SNW1 MRPL15 PPP2R2A ELAVL1 RIOX1 USP39 TMEM50B PGK1 RPL26 CCL3L1 MRPS6 CENPW TGIF2 LUC7L3 PFDN4 NCF2
CCDC32 APOBEC3B TERF2IP HSD11B1L TMEM53 COMMD4 ACSL3 MCCC2 AMZ2 COX17 TUBA1C ERH RAN RRM2 STMN1 CNOT1 IFITM2 PRDX1 CPOX AP3B1 TERF2 RAB5IF OGFOD1 RPS3A SEH1L
TNFRSF12A ZCCHC3 FAM234A NUP50 PLIN3 TTC23 PLPBP MIMS1 HNRNPA1 ZNF511 RWDD1 KNOP1 SELENOW

Gene set: BA-09-PG96_1uM
Dose=1uM, GABA(A) BZ Site Receptor Antagonists;Non-Steroidal Antiinflammatory Drugs targeting GABRA1, GABRA2, GABRA3, GABRA4, GABRA5, GABRA6, GABRG2, GABRG1, GABRG3 (Novartis)
